Organism: Homo sapiens
Source: Harmonizome dataset LINCS L1000 CMAP Signatures of Differentially Expressed Genes for Small Molecules
Set type: small molecule perturbation
Association: gene-small molecule associations by differential expression of gene following small molecule perturbation
Measurement: gene expression by L1000 assay

Increased expression (180):
LIF, HMOX1, PTX3, GPRC5A, MAP3K8, 1060P11.3, SERPINA1, BCL3, KLF6, PTP4A1, PLK2, SIRT1, F3, CDKN1C, PTPN12, JUNB, SMOX, BACH1, DDIT3, TERF2IP, EZR, PPP1R15A, EGR1, NFE2L2, PLIN2,
TRH, LOC81691, MT1X, DNMBP, PPIF, H4C8, RELB, ARID4B, UBAP1, GDF15, S100A12, ZBTB16, NAMPT, H1-2, MT2A, IL11, PHLDA2, H2AC11, UBXN7, CXCL8, MAFF, IER5, DUSP5, RLF, NFKBIA,
ATF3, DUSP6, CCNL1, CDKN1A, JUND, S100P, MAP1LC3B, IER3, CYLD, H1-0, PLAU, STK17A, ZFP36, TNFAIP3, KRT19, DUSP1, P3H2, ISG20, PPBP, MIR22HG, MS4A1, SPAG9, DHRS2, TSC22D2, ZNF24,
EIF1, RYBP, SIK3, LDLR, CHIC2, KLF4, INPP1, SMURF2, MT1H, NR4A3, CCN2, TUFT1, CCN1, RAB9A, RIOK3, H2BC12L, TSC22D1, AREG, ZBTB43, ANKRD12, WEE1, BTG1, KLHL24, AKAP12, XIST,
TNFRSF12A, HES1, FOXO3, NRG1, MET, NFKBIE, GALC, SMAD3, GMFB, SQSTM1, IRF1, FEM1C, TIPARP, KLF10, EGR2, GADD45A, H2BC5, MCL1, NTRK2, PTHLH, PHLDA1, H2BC12, FBN2, SERPINB9, CYP1A1,
ADM, GADD45B, TUBB2A, PMAIP1, EGR3, CEBPD, CHMP2B, SAT1, TNPO1, MT1F, ZBTB20, SWAP70, IER2, H2AC6, RAP1GAP, ZNF165, IFRD1, RNMT, FOSB, TXNIP, BIRC3, IL6, DLX2, H3C10, UPP1,
RUNX3, IGFBP4, JUN, NUP58, PTGS2, APOBEC3B, H2BC4, FOS, BCL10, VCAM1, F2RL1, TRIB1, TGIF1, IL33R, FOSL1, CFLAR, KRAS, TXNRD1, RNF19B, ELOVL5, CDK17, RHOB, FOXO1, MAPK1IP1L, VEGFA,
EREG, LAMA3, MT1HL1, CAB39, TNFAIP6

Decreased expression (81):
ATP1B3, B3GNT1, BCAP31, BCHE, CALD1, CALU, CAPG, CD99, CDK2AP1, CETN2, CNPY2, COL6A1, COL8A2, COMT, CP, CPSF1, DDX3Y, DEFB1, DES, DGAT1, DHCR24, DHRS1, DPT, EHMT2, EIF4B,
FABP1, FBLN1, FHL1, GPNMB, HEG1, HPGD, HSPA1A, ICMT, IDH1, KANK2, KCNN4, KDM5D, LY6E, MCAM, MEIS1, MGP, MREG, MXRA5, NME4, P4HB, PAPSS1, PARP1, PCP4, PEBP1, PIP4K2B,
PSCA, PTGIS, PTP4A3, RAB4A, RNF130, RPA1, RPS11, RPS4Y1, SAMM50, SCD, SCGB2A1, SDC2, SEPTIN11, SERINC5, SKP2, SLC5A6, SRSF1, SSR1, STEAP3, STIP1, TFDP1, TM9SF2, TMED2, TMEM109, TMEM97,
TNS1, TSEN2, TSPAN13, TTR, TUSC3, ZDHHC11

Set: BRD-U86922168_-666_HT29_6.0_h_10.0_um
